Specimens Exposed Ahr Agents GSE48843 5
Homo sapiens, Enrichr library RNAseq Automatic GEO Signatures Human

Study: GSE48843
Set type: genes differentially expressed between conditions of a GEO RNA-seq study

Up-regulated or higher (250):
ABCC9, AC002543.2, AC006042.8, AC007256.5, AC018867.1, AC087350.1, AC109486.1, AC110615.1, AC125232.1, AC159540.14, ACAP3, ACTG1P17, ADAM32, ADGRD1, AKAP8L, ANKRD36B, ANKRD36BP2, AP000769.1, AP002962.1, AP1G2, ARHGAP29, ARHGAP33, ARHGAP4, ARIH2OS, ARRDC3,
ATAT1, ATF3, ATP5PBP1, ATP5PDP4, ATP8A1, ATXN7, BAAT, BAIAP3, BNIP3P25, C10orf53, CA5B, CALM2P2, CAMKV, CBX5P1, CCDC59, CCDC85C, CCL27, CCNL1, CD69, CHMP1B, CHMP4BP1, CNN2P9, CNTNAP3B, CPN2, CREBRF,
CRIP1, CSAD, CTB-134H23.3, CTD-2262B20.1, D2HGDH, DDAH2, DDIT3, DMTF1, DUSP1, DUSP10, DUTP2, DYNLT4, EEF1DP7, EIF4EP1, FAM193B, FBXW4P1, FOS, FOSB, FSIP2, GAPDHP42, GLUL, GPCPD1, GSTM2, GSTO2, H1-10,
H1-2, H1-3, H1-4, H2AC17, H2AC18, H2AC19, H2AC20, H2AC21, H2AC7, H2AC9P, H2BC20P, H2BC21, H2BC4, H2BC7, H3-3B, H3C1, H3C13, H4C5, HNRNPA1P68, HSD17B11, HSP90B2P, IFT20, IGBP1, IGHEP2, IGSF9,
ITIH5, JUN, JUND, KAT7, KIAA1328, KIZ, KLF2, KLF4, KLF6, KLF7P1, KLHL15, KRT17P5, KRT17P7, KRT18P7, LENG8, LINC02898, LIX1, LRCH4, LRRC70, LY6G6C, MAP2K6, MCL1, MDM4, MEGF6, MLIP,
MTCO3P29, MTND1P11, MTND3P23, MTND4LP7, MTND4P15, MTRNR2L1, MYADM, MYO15B, NOP53, NPEPL1, NXNL2, NYAP2, OFD1, OGT, OR2L2, OSMR, PABIR3, PAN2, PARVG, PBXIP1, PCED1A, PHB1P5, PIGHP1, PLA2G6, PMAIP1,
PNPLA5, PNRC1, POM121L9P, POU6F2, PPP1R15A, PRDX3P1, PRMT1P1, PSMD10P1, PTPRZ1, RBM15, RFNG, RFX3, RGS17P1, RHOB, RIPK2, RNF212, RP1-229K20.5, RP11-1016B18.1, RP11-1264N5.1, RP11-157L3.11, RP11-18B3.3, RP11-271C24.3, RP11-272L13.4, RP11-317B17.4, RP11-346I3.2,
RP11-437B10.1, RP11-477E3.2, RP11-49C9.2, RP11-548H18.2, RP11-631M6.3, RP11-6B6.3, RP3-395C13.1, RP3-425C14.6, RP5-1042K10.12, RP5-1049G16.4, RPL29P14, RPL30, RPL5, RPLP1P13, RPS27, RPS4X, RPS8, RPS9, RRN3P1, SAT1, SDE2, SERPINI2, SERTAD2, SH3D19, SHISA9,
SIGIRR, SLC15A2, SLC23A1, SLED1, SMIM24, SPATA1, SPATA6L, SRRM2, SRSF5, STK17B, STKLD1, STPG3, STX16, SULT1B1, TAT, TBC1D8B, TCP11L2, TEKT2, TEPSIN, TIGD1, TMEM198B, TMEM88, TMUB2, TP53INP2, TPPP3,
TREM1, TRIB1, TSC22D3, TSPYL1, TTC32, TTLL3, UBE2FP1, VAMP2, VIM, VNN3P, WDFY2, WDR49, YPEL5, ZBTB10, ZBTB20, ZC3H11D, ZDHHC11B, ZFP36, ZMAT1, ZNF121, ZNF256, ZNF460, ZNF548, ZNF805, ZNF846

Down-regulated or lower (250):
PAFAH1B1, PLRG1, RNGTT, SLC39A14, EIF3A, CTD-2228K2.1, GFM1, TRMT1L, THRAP3, PBRM1, WASHC5, DCAF13, ZSWIM3, YIPF5, TGS1, OBI1, ARCN1, GNPNAT1, POLR1G, TOMM70, MRPL35, AC011290.5, MTCH2, TSFM, TMEM184C,
IP6K1, PUM2, GEMIN5, PSME3, FASTKD3, TSR1, TIPE2, DNAJA1, PUS7, URB2, NARS1, PEA15, SLC71A2, SART3, EI24, GBGT1, GARS1, INTS5, EIF2S1, HSPA4, RPL7L1, LEO1, WDR77, RABEP1, CLTA,
LACC1, RRP1B, AGPAT5, EXOSC3, NKRF, VKORC1L1, ATP6V1E1, ANPEP, HMGCS1, FDXACB1, NPTX1, RBBP5, LPXN, CISH, BMS1, DHCR7, NUP50, INIP, SRP54, PHAX, HSPA8, YARS1, KDELR2, FDFT1, MGAT2,
POLR3A, DDIAS, MAK16, MRPL17, CHAC2, PCYT2, SEH1L, MVD, SEL1L, EIF4G1, HEATR1, ERG28, UBIAD1, METTL2B, KPNB1, MRPL15, GOT1, EIF5B, SYNCRIP, TMEM97, COA7, CDC27, VDR, TUSC2, CCT6A,
MOCS3, ATP6V1A, RBM12, G3BP1, PIGX, VPS33A, MAP2K4, CSTF1, NIPA2, LSS, ACLY, CKAP5, NDC1, RNF145, KLHL8, POLR1B, MSMO1, SLC30A6, FADS2, NUP43, SPRING1, TDG, INSIG1, EBP, PTGFRN,
PITPNB, SLC39A1, SQLE, MMAB, ZACN, GSPT1, SLC43A3, XPO4, WDR36, FDPS, RARS1, MPV17L2, WDR89, IDI1, CSE1L, UBL4A, VTA1, AHRR, FASN, ZW10, ACSL4, POP1, TNPO3, GTF2E1, PAK1IP1,
RRP36, CDK5R1, NIP7, MED18, WDR3, MVK, HACD3, UBE3C, NACC1, PPAN, MIMS1, RPF2, AQR, PSMD1, RNF34, NCOA5, RSAD2, NFE2L2, LARP4, POLR1A, ABCE1, DTX3L, CWC22, KIFBP, TARS1,
TRIM27, ELAVL1, CYCS, SDAD1, UTP18, NOC3L, UTP25, DKC1, CYP1B1, PHF23, BYSL, C5orf22, IARS1, TMEM248, FADS1, ABCD3, SEC23IP, SLC16A1, SRSF1, DOLK, DDB1, NOP2, PIK3R4, WDCP, TSLIG3B,
CYP51A1, NOL6, TNFSF14, PPAT, DHCR24, HMGCR, ERGIC2, PMM2, IPO7, RIMOC1, NLN, C1orf74, UTP20, CRK, BRI3BP, MFAP1, ZNF200, ZNF566, ACACA, MLEC, PSMD14, INTS2, SNRNP40, EFTUD2, OPA3,
ZMPSTE24, C11orf98, M6PR, ESF1, DUSP7, SLC30A5, NOP14, TOP1, PTRH2, NSDHL, TRAF3, PNO1, PNPT1, NOP16, ZBTB9, TXLNA, ACTR2, XPO5, SRPK1, ACAT2, RRS1, HPS5, ELOVL1, TUBB4B, EIF3J
